CRCGN016_MCF10A.WT.HP_24H:C10
Homo sapiens, Harmonizome dataset Carcinogenome Chemical Perturbation Carcinogenicity Signatures

pcb126 with tbt perturbation at 24 h in MCF10A.WT.HP (Carcinogenome)

Set type: small molecule perturbation
Association: gene-small molecule perturbation associations by differential expression of gene following small molecule perturbation
Measurement: gene expression by L1000 assay

Increased expression (66):
EPHB2, APOE, INTS3, PPOX, DUSP11, PTK2, GFOD1, TCEA2, ABCF1, RAMP2, HBZ, CLXN, CFAP45, SLC35A1, ITGB1BP2, ACAA1, SCT, HIVEP1, ACHE, PPT2, KEL, ZBBX, SPTA1, NANOS2, CHRND,
KLF1, ADGRB1, CHD9NB, WDR46, SRPK3, ZFPM2, TUBA4B, MYOG, ANKRD34C, NGF, PITX2, CADM1, MYH7B, SLC25A17, HTR1D, NUP107, TMEM74B, ZNF324B, KCNH2, CACNG1, HGH1, ATP1A3, NUP153, ZP2, GATA6,
NCK1, GPR39, PITX3, ECEL1, FSHR, MYF6, SGCA, RHD, ATP13A1, CHRNA1, PBOV1, XPA, SLC18A3, KCNC4, GRIP2, DNAI2

Decreased expression (40):
CLIC4, KRT14, KIF14, UFM1, HMG20B, CRK, BAG3, PCNA, S100A8, DCK, CREG1, MT1X, C1QBP, TIMP1, DENND4C, PFN1, FOXC1, TNFAIP6, S100A4, GRAMD4, FOXJ3, FLVCR2, MKKS, PLP2, ESF1,
GPBP1L1, CDS2, VPS37B, PTOV1, GK, CHRNB1, TMEM230, SNX24, SEPSECS, AFTPH, FNDC3A, RGS2, TAB2, EXOC5, CREB5
